Organism: Homo sapiens
Source: Harmonizome dataset Tahoe Therapeutics Tahoe 100M Perturbation Atlas
Set type: drug perturbation
Association: gene-drug perturbation associations by differential expression of gene following drug perturbation
Measurement: gene expression by RNA-seq

Increased expression (100):
- NDRG1 (N-myc downstream regulated 1)
- FN1 (fibronectin 1)
- LAMB3 (laminin subunit beta 3)
- MYH9 (myosin heavy chain 9)
- HNRNPA1 (heterogeneous nuclear ribonucleoprotein A1)
- NAMPT (nicotinamide phosphoribosyltransferase)
- LPP (LIM domain containing preferred translocation partner in lipoma)
- ARRDC3 (arrestin domain containing 3)
- HNRNPH1 (heterogeneous nuclear ribonucleoprotein H1)
- TPM3 (tropomyosin 3)
- CALR (calreticulin)
- HSP90AA1 (heat shock protein 90 alpha family class A member 1)
- ERO1A (endoplasmic reticulum oxidoreductase 1 alpha)
- RPS12 (ribosomal protein S12)
- HSPA8 (heat shock protein family A (Hsp70) member 8)
- FNDC3B (fibronectin type III domain containing 3B)
- LAMC2 (laminin subunit gamma 2)
- IFI27 (interferon alpha inducible protein 27)
- MYL6 (myosin light chain 6)
- ENO1 (enolase 1)
- RPL23 (ribosomal protein L23)
- RPS3 (ribosomal protein S3)
- HIF1A (hypoxia inducible factor 1 subunit alpha)
- HSP90AB1 (heat shock protein 90 alpha family class B member 1)
- CTNNB1 (catenin beta 1)
- HNRNPA2B1 (heterogeneous nuclear ribonucleoprotein A2/B1)
- HNRNPU (heterogeneous nuclear ribonucleoprotein U)
- IFI6 (interferon alpha inducible protein 6)
- LDHA (lactate dehydrogenase A)
- MDM2 (MDM2 proto-oncogene)
- EEF1A1 (eukaryotic translation elongation factor 1 alpha 1)
- SET (SET nuclear proto-oncogene)
- PTK2 (protein tyrosine kinase 2)
- RPS17 (ribosomal protein S17)
- PABPC1 (poly(A) binding protein cytoplasmic 1)
- EEF1G (eukaryotic translation elongation factor 1 gamma)
- RPL35A (ribosomal protein L35a)
- EFNA5 (ephrin A5)
- DSCAM (DS cell adhesion molecule)
- RPL37A (ribosomal protein L37a)
- PLEC (plectin)
- FHIT (fragile histidine triad diadenosine triphosphatase)
- NCKAP1 (NCK associated protein 1)
- WSB1 (WD repeat and SOCS box containing 1)
- SLC2A1 (solute carrier family 2 member 1)
- SOX4 (SRY-box transcription factor 4)
- DNAJC5 (DnaJ heat shock protein family (Hsp40) member C5)
- RPL3 (ribosomal protein L3)
- RPL9 (ribosomal protein L9)
- SPTBN1 (spectrin beta, non-erythrocytic 1)
- FBXO32 (F-box protein 32)
- ADAR (adenosine deaminase RNA specific)
- RPL5 (ribosomal protein L5)
- STAT1 (signal transducer and activator of transcription 1)
- AHNAK2 (AHNAK nucleoprotein 2)
- RPL17-C18orf32 (RPL17-C18orf32 readthrough)
- P4HA1 (prolyl 4-hydroxylase subunit alpha 1)
- HLA-A (major histocompatibility complex, class I, A)
- EEF2 (eukaryotic translation elongation factor 2)
- FAM13A (family with sequence similarity 13 member A)
- HMGB2 (high mobility group box 2)
- DST (dystonin)
- PARP12 (poly(ADP-ribose) polymerase family member 12)
- ASPH (aspartate beta-hydroxylase)
- MACF1 (microtubule actin crosslinking factor 1)
- CCNY (cyclin Y)
- CTSB (cathepsin B)
- ITGA2 (integrin subunit alpha 2)
- NPM1 (nucleophosmin 1)
- CTNND1 (catenin delta 1)
- PEG10 (paternally expressed 10)
- CSDE1 (cold shock domain containing E1)
- RPS7 (ribosomal protein S7)
- HLA-B (major histocompatibility complex, class I, B)
- B4GALT5 (beta-1,4-galactosyltransferase 5)
- SFPQ (splicing factor proline and glutamine rich)
- KDM6A (lysine demethylase 6A)
- ESRP1 (epithelial splicing regulatory protein 1)
- TPR (translocated promoter region, nuclear basket protein)
- PLAUR (plasminogen activator, urokinase receptor)
- TMSB10 (thymosin beta 10)
- ANXA11 (annexin A11)
- SMYD3 (SET and MYND domain containing 3)
- DDX3X (DEAD-box helicase 3 X-linked)
- RPS8 (ribosomal protein S8)
- TMED2 (transmembrane p24 trafficking protein 2)
- LAMC1 (laminin subunit gamma 1)
- TNIP1 (TNFAIP3 interacting protein 1)
- RPL11 (ribosomal protein L11)
- APP (amyloid beta precursor protein)
- STEAP4 (STEAP4 metalloreductase)
- SRSF5 (serine and arginine rich splicing factor 5)
- BASP1 (brain abundant membrane attached signal protein 1)
- KRT8 (keratin 8)
- PTPRF (protein tyrosine phosphatase receptor type F)
- SMG7 (SMG7 nonsense mediated mRNA decay factor)
- RPL6 (ribosomal protein L6)
- ISG15 (ISG15 ubiquitin like modifier)
- SUPT5H (SPT5 homolog, DSIF elongation factor subunit)
- MAPKAPK2 (MAPK activated protein kinase 2)

Decreased expression (100):
- GAPDH (glyceraldehyde-3-phosphate dehydrogenase)
- ACTG1 (actin gamma 1)
- HSP90B1 (heat shock protein 90 beta family member 1)
- MT2A (metallothionein 2A)
- ALCAM (activated leukocyte cell adhesion molecule)
- HSPA5 (heat shock protein family A (Hsp70) member 5)
- FTL (ferritin light chain)
- IGFBP3 (insulin like growth factor binding protein 3)
- S100A10 (S100 calcium binding protein A10)
- PTMA (prothymosin alpha)
- YWHAZ (tyrosine 3-monooxygenase/tryptophan 5-monooxygenase activation protein zeta)
- ZSWIM6 (zinc finger SWIM-type containing 6)
- COPA (coat protein complex I subunit alpha)
- PDLIM5 (PDZ and LIM domain 5)
- S100A6 (S100 calcium binding protein A6)
- RAB7A (RAB7A, member RAS oncogene family)
- ABL2 (ABL proto-oncogene 2, non-receptor tyrosine kinase)
- TMEM263 (transmembrane protein 263)
- RPS6 (ribosomal protein S6)
- KDM5B (lysine demethylase 5B)
- GNAS (GNAS complex locus)
- GPBP1 (GC-rich promoter binding protein 1)
- MT1E (metallothionein 1E)
- LMO7 (LIM domain 7)
- EGR1 (early growth response 1)
- UBC (ubiquitin C)
- TMSB4X (thymosin beta 4 X-linked)
- POTEF (POTE ankyrin domain family member F)
- CCND1 (cyclin D1)
- ARID4B (AT-rich interaction domain 4B)
- ANXA2 (annexin A2)
- APLP2 (amyloid beta precursor like protein 2)
- COPB1 (coat protein complex I subunit beta 1)
- RPS23 (ribosomal protein S23)
- RBPJ (recombination signal binding protein for immunoglobulin kappa J region)
- PKM (pyruvate kinase M1/2)
- RALGPS2 (Ral GEF with PH domain and SH3 binding motif 2)
- SEC31A (SEC31 homolog A, COPII component)
- RHOA (ras homolog family member A)
- LMAN1 (lectin, mannose binding 1)
- EIF1 (eukaryotic translation initiation factor 1)
- MBOAT2 (membrane bound glycerophospholipid O-acyltransferase 2)
- CD2AP (CD2 associated protein)
- SMURF2 (SMAD specific E3 ubiquitin protein ligase 2)
- ACBD3 (acyl-CoA binding domain containing 3)
- ABTB2 (ankyrin repeat and BTB domain containing 2)
- RPLP1 (ribosomal protein lateral stalk subunit P1)
- MBNL1 (muscleblind like splicing regulator 1)
- WASF2 (WASP family member 2)
- LOC112694756 (uncharaterized LOC112694756)
- RPL14 (ribosomal protein L14)
- TSC22D2 (TSC22 domain family member 2)
- PPDPF (pancreatic progenitor cell differentiation and proliferation factor)
- RNF145 (ring finger protein 145)
- PPP1R13B (protein phosphatase 1 regulatory subunit 13B)
- PARP14 (poly(ADP-ribose) polymerase family member 14)
- CD55 (CD55 molecule (Cromer blood group))
- FBXL2 (F-box and leucine rich repeat protein 2)
- RPL32 (ribosomal protein L32)
- MYO6 (myosin VI)
- SH3KBP1 (SH3 domain containing kinase binding protein 1)
- FBXO11 (F-box protein 11)
- RICTOR (RPTOR independent companion of MTOR complex 2)
- TEAD1 (TEA domain transcription factor 1)
- RAB1A (RAB1A, member RAS oncogene family)
- BZW1 (basic leucine zipper and W2 domains 1)
- ERBIN (erbb2 interacting protein)
- KDM2A (lysine demethylase 2A)
- ASH1L (ASH1 like histone lysine methyltransferase)
- RPL28 (ribosomal protein L28)
- NABP1 (nucleic acid binding protein 1)
- LY6E (lymphocyte antigen 6 family member E)
- MED13 (mediator complex subunit 13)
- NEDD4L (NEDD4 like E3 ubiquitin protein ligase)
- ARIH1 (ariadne RBR E3 ubiquitin protein ligase 1)
- RPS24 (ribosomal protein S24)
- TJP1 (tight junction protein 1)
- RRBP1 (ribosome binding protein 1)
- RASAL2 (RAS protein activator like 2)
- ERC2 (ELKS/RAB6-interacting/CAST family member 2)
- HDAC9 (histone deacetylase 9)
- G0S2 (G0/G1 switch 2)
- UBE2H (ubiquitin conjugating enzyme E2 H)
- SP100 (SP100 nuclear body protein)
- ZC3H11A (zinc finger CCCH-type containing 11A)
- RBM39 (RNA binding motif protein 39)
- SEC24D (SEC24 homolog D, COPII component)
- SLC25A36 (solute carrier family 25 member 36)
- OXSR1 (oxidative stress responsive kinase 1)
- STAU1 (staufen double-stranded RNA binding protein 1)
- INTS6 (integrator complex subunit 6)
- RPL8 (ribosomal protein L8)
- DCBLD2 (discoidin, CUB and LCCL domain containing 2)
- CERT1 (ceramide transporter 1)
- CCNI (cyclin I)
- SCD (stearoyl-CoA desaturase)
- USP3 (ubiquitin specific peptidase 3)
- VDAC1 (voltage dependent anion channel 1)
- INPP4B (inositol polyphosphate-4-phosphatase type II B)
- ADAM9 (ADAM metallopeptidase domain 9)

Set: Chlorhexidine (diacetate)_NCI-H2347
Chlorhexidine (diacetate) perturbation in NCI-H2347 cell line (Tahoe Therapeutics)
